Organism: Homo sapiens
Source: Enrichr library LINCS L1000 Chem Pert
Set type: genes differentially expressed after treatment with a drug or compound
Resource: https://clue.io/

Up-regulated or higher (180):
PRUNE1, STAB1, DUSP1, CTH, BAMBI, OSBPL2, ME1, AKR1B10, SERINC1, SNHG32, BNIP3L, SOX9, TBX3, SEC24A, PSAP, GADD45A, SMPD1, ANKRD12, CTSA, TFPI, NEBL, ABHD4, KDM2A, RNMT, IFRD1,
DNAJB4, DRC9, H2AC6, LEF1, STK38L, HSPA2, FOLR1, BCL2L13, RB1CC1, GEM, H2BC12, YPEL5, MIR22HG, MLLT11, H3C10, SLC2A1, CXCL13, HERPUD1, GOLPH3L, USP47, SARAF, WIPI1, RBP4, MBNL2, HMGCS1,
PLPP3, PPP1R15A, LBH, DUSP3, KDM3A, CRISPLD2, IGHM, ATF3, PTN, TMEM59, CARS1, ARID4B, GPATCH8, CCPG1, ATP6V0E1, HSPB8, APPBP2, SCD, CHIC2, H4C8, ARHGAP5, RRAGD, SCGB1A1, DDIT3, FAM13B,
TUBB2A, RIOK3, MXI1, P4HA2, MAP1B, CDKN1A, NPC1, TM7SF2, SELENOP, KLF4, CDK19, COL2A1, CBR3, TSC22D3, GLRX, AKR1C1, TUFT1, CYB5R1, COL11A1, ARFIP2, EIF2AK3, OSER1, ARMCX3, NEU1, ENO2,
HBP1, ALDH2, CALCOCO1, GABARAPL1, DNAJC6, LIN37, ALDOC, QPRT, CD55, UCHL1, VWF, EPHB2, TFE3, NOSIP, UBR2, ZNF394, HSPA6, RRAGC, ENPP1, NUPR1, FADS1, ISG20, ATP1B1, TUBB2B, RYBP,
MCOLN1, H1-2, AIM2, KIF2C, FOS, LPIN1, EMC3, TPP1, IFI27, SULT1A1, KLHL21, XBP1, CDKN1C, SPTLC2, CALCOCO2, HTATIP2, RLF, DNAJB2, HMOX1, UBXN4, EAPP, FADS2, SIK3, PPM1A, RNF11,
GADD45B, EGR1, RAD9A, DNAJB9, AKR1C2, RIT1, TMEM41B, SQSTM1, GULP1, IDS, PIK3C2A, CYLD, VWA5A, KLHL24, SLC7A11, GOLGB1, UBXN7, IKZF1, SAT1, BLVRB, ODAM, TALDO1, CHMP1B, MSMO1, MAP1LC3B,
KDM5A, HBB, AKAP9, BSDC1, CLU

Down-regulated or lower (162):
ABCE1, AKR7A2, AKT3, ALDH1A3, ANP32A, ANPEP, AREG, ARHGDIB, ATP5F1D, AURKA, BIRC5, BOP1, C1QBP, CA12, CAD, CALD1, CAV1, CCL20, CCNA2, CCNB2, CCND1, CCND2, CCNF, CDC20, CDC25B,
CDCA3, CDH3, CDK1, CDK2, CDK4, CEP55, CKS1B, COL4A6, COTL1, CPOX, CTPS1, CXCL1, DHFR, DLGAP5, DPYD, DSCC1, DUT, EIF1AX, EIF5A, ENC1, EREG, ERLIN1, FABP5, FAM3C, FEN1,
FERMT1, FJX1, FOXM1, FST, GART, GGCT, GINS1, GINS2, GRIA2, H4C3, HES1, HMGA2, HMGB1, HNRNPAB, HNRNPF, HOPX, ID1, IGFBP7, IL1B, IL1RAP, IL1RN, ILF3, IMP3, IMPDH2, IPO5,
JADE2, KANK1, KIF20A, KPNA2, KRT7, LAMB1, LDHB, LIG1, LMNB1, LMNB2, LSM6, LUM, LY6E, LYPLA1, MAD2L1, MCM2, MCM3, MCM4, MCM5, MCM6, MCM7, MELK, MKI67, MMP7, MRPL12,
MRPL15, MTHFD1, MYC, NEK2, NME1, NOLC1, NPM3, NT5E, OLFM4, PAICS, PCLAF, PCNA, PHLDA1, PLAT, PLK1, POSTN, PRKDC, PRPF4, PSPH, PTMA, PUS7, RANBP1, RFC3, RRM2, RRP1B,
RRS1, RUVBL1, SDC1, SERPINE2, SFRP1, SIGMAR1, SKP2, SLC16A3, SLC25A15, SMC1A, SNAI2, SNRPA, SRM, SRSF1, SRSF7, SSRP1, STMN1, STOML2, SUCLG2, SYNCRIP, TACSTD2, TFDP1, TFPI2, THBS1, TIMM9,
TMEM158, TMPO, TOP2A, TPX2, TRAP1, TRIM14, TRIP13, TUBB, TUBB6, TYMS, UBE2C, ZWINT

Gene set: LJP005 MCF10A 24H-withaferin-a-3.33
